GSE168596 2 V 3 ADIPONECTIN MOUSE
Mus musculus, Enrichr library RummaGEO DrugPerturbations 2025

Study: GSE168596
Set type: genes differentially expressed after treatment with a drug or compound
Resource: https://rummageo.com/

Up-regulated or higher (805):
Mrps6, Ppic, App, Reep5, Chmp4b, Mvb12b, Shox2, Nln, Cdsn, Lipe, Trim68, Msrb3, Rras, Vamp3, Sccpdh, Lynx1, Med13l, Ppm1a, Uck2, Tsg101, Pgd, Auts2, Abcd2, Natd1, Dram1,
Col4a1, Wls, Kifap3, Ermp1, Ppip5k1, Sorbs1, Eif2ak2, Fbxl4, Gyg1, Gars1, Ppard, Vldlr, Rsu1, Mpp2, Tecpr1, Fgf13, Htra3, Ss18, Kcns3, Stt3b, Pex19, Actr1a, Elmod2, Ucp3, Cux1,
Syde1, Kcnb1, Pdhx, Ddx27, Osmr, Chst11, Wwtr1, Ctps2, Fnbp1, Grk5, Lman2l, Myl6, Ccnd2, Ltc4s, Brd2, Aoc3, Asph, Vps4a, Sgce, Tmem43, Chst1, Slc25a36, Parva, Prrx1, Pparg,
Immt, Alkal2, Gsn, Ctdspl, Klhl7, Spry2, Sptbn1, Camk2d, Prkaca, Wipi1, Osbpl11, Rgcc, Anxa1, St3gal2, Gnb1, Taldo1, Sestd1, Krt36, Cdkl2, Tmem192, Gys1, Cs, Fam241a, Rpe, Dda1,
Proca1, Sspn, Picalm, Aak1, Sh3glb2, Ywhah, Appbp2, Ap3s1, Fgf2, Zfp106, Glra1, Nedd4, Nus1, Wdr6, Ier5, Lgals3, Chp1, Elavl2, Rab3d, Mta3, Trim35, Pnpla2, Spg21, Cavin2, Pacs1,
Tbc1d19, Myo1c, Cd151, Nptn, Osr2, Eif4ebp1, Egr4, Flot2, Ankrd44, Celsr2, Mfn2, Twist2, Pex13, Ptpn14, Prmt5, Adamts9, Bcl7b, Rasa3, Iqgap1, Scn7a, Drosha, Qki, Ppp1r9b, Lgals1, Lnpep,
Ankef1, Fkbp1a, Tuba1b, Mrap, Ralgapa1, Aplp2, Jund, Pkm, Sgcb, Tln2, Tmem65, Capn2, Amotl1, Ttc28, Sfr1, Prnp, Kctd17, Ehd1, Cpne2, Rbms2, Kif13a, Morc4, Rnf11, Med9, Tspan7,
Armcx5, Slc5a3, Cdk14, Cdk16, Smoc1, Sulf2, Apmap, Hspa12a, Utrn, Bcl2l2, Agtpbp1, Nap1l4, Hycc1, Castor2, Gdf5, Cpa3, Lamc1, Garin4, Polr3gl, Mid2, Pde3b, Naaa, Spag9, Fabp4, Ctbp2,
Hoxc8, Derl1, Mfsd8, Ankrd13a, Dse, Fbh1, Ptprm, Dlat, Cdnf, Adra1d, Cnnm2, Dlc1, Camk1, Acta1, Rtn3, Abhd12, Tmem120b, Nbea, Arl2bp, Cd36, Pik3cb, Fitm2, Echdc1, Efr3a, Snrk,
Npdc1, Tacc2, Ust, Agps, Rragc, Fbxl5, Atp9a, Me2, Tmem86a, P2rx6, Slc7a6, Cacna2d1, Tacc1, Ppm1m, Klf6, Glb1l2, Ncoa1, Hipk3, Ano6, Hcn4, Heph, Acp5, Mtmr6, Ptpa, Tcaf1,
Arhgef28, Mc2r, Arl8b, Slc25a35, Ccdc3, Ffar2, Socs3, Tmem216, Mapk6, Rnf150, Fhl1, Bcl2l13, Pygb, Spaca1, Setd7, Slc35b4, Ntrk2, Kctd12, Rab3gap2, Pdha1, Map1lc3a, Fosl2, Lox, Pnp, Tcaf2,
Ret, Mme, Rps27a, Dhx32, Gnai1, Fbxo28, Smo, Nudt18, Prkd1, Ldaf1, Nipsnap2, Vps8, Ttc7b, Efcab14, Spire1, Ddhd2, Mthfd2l, Dennd5a, Ctr9, Nup188, Fzd5, Atl3, Art3, Cep20, Timm50,
Slc25a19, Sod3, Plpp6, Anapc1, Evi5l, Hsp90aa1, Ano10, Mpp7, Ebf1, Gnpda2, Acvr1c, Rhoa, Irf1, Ttc8, Laptm4b, Cdc27, Stk39, Cimap1c, Bnip3l, Plxna1, Slc66a3, Aifm2, Lamb1, Fundc2, Maco1,
Oxct1, Hip1, Adipor2, Cyria, Srgap1, Fkbp9, Lrrk2, Ints10, Ctps1, Far1, Klhl2, Trim16, Hmox1, Palm, Trim67, Mgst3, Syncrip, Aco2, Parp3, Gls, Zwint, Specc1l, Pex3, Akap7, Gprin1,
Piezo1, Atoh1, Prex2, Nol3, Commd10, Gnpat, Bbln, Tgm2, Atpaf2, Snx10, Clmp, Spata6, Orc3, Esyt2, Stim1, Klf4, Hspa2, Poln, Papss1, Apcdd1, Strip2, Pla2g2e, Arhgap1, Daxx, Syt12,
Ccdc69, Hoxc10, Slc25a4, Prxl2b, Cpd, Vkorc1l1, Ybx3, Nfe2l1, Itga6, Aqp7, Rnf144a, Purb, Agfg1, Mlec, Pitpnm1, Wwc2, Gltp, Tsc22d2, Stk17b, Sun1, Arhgap31, Inhbb, Dtnbp1, Apol6, Pde1a,
Pak2, Irak1bp1, Arpc1b, Nras, Epb41l2, Plaat5, G6pc3, Sh3glb1, Emc2, Ypel5, Slc27a1, Tspan3, Celf2, Dcaf4, Ca5b, Tmem50b, Marchf5, Pogk, Slc22a4, Ralgds, Csrnp1, Chml, Rere, G6pdx, Fgfr1,
Tspan15, Kctd3, Chst12, Vps26a, Map4k4, Myl1, Slc9a6, Rgs7, Anapc4, Ier2, Cacng7, Tmed3, Ca3, Ccdc80, Selenon, Flot1, Nrdc, Raver2, Rad51d, Phkb, Dgkd, Aktip, Ctsb, Auh, Jak2,
Rgmb, Actn4, Ppp2r5a, Rrm2b, Npepps, B3glct, Btbd1, Rcbtb2, Pcdhb15, Tshr, Ccnd3, Lrrc8b, Chpt1, Rab34, Gda, Hoxa10, Clstn3, Cd99l2, Mdh2, Sik2, Mcur1, Prkx, Thra, Tmem182, Cep120,
Ormdl3, Dnaaf9, Pxdn, Cep104, Sh2b2, Pafah1b2, Sav1, Stx12, Atp7b, Epb41l1, Mettl24, Kcnk3, Gng2, Prkar2b, Cdc45, Snx12, Stx7, Ywhaq, Itgb1bp1, Anxa5, Syap1, Idh3g, Tent5a, Phldb1, Hoxc9,
Jag1, Ppp2r5d, Cavin1, Smurf1, Opn3, Tnfaip8, Hsdl2, Acyp2, Hspg2, Atp1b3, Plp2, Bscl2, Endou, Bckdk, Nudt4, Crebrf, Fam20b, Coq6, Sec14l1, Cpne8, Ywhab, Vim, Synrg, Taf9b, Gnptab,
Tbx15, Cers4, Zfand2a, Anxa2, Ppp1r15a, Hprt1, Ipo9, Esyt1, Aurkaip1, Cntln, Acot9, Slc2a12, Abcc5, Uap1, Ubl3, Tmbim1, Kdsr, Pank3, Itga7, Ginm1, Pcdh19, Tmeff1, Btg1, Tspo, Atp2b4,
Slc22a17, Mapre1, Inpp5a, Gnb5, Matn2, Nid1, Emx2, Ltbp3, Lrrc59, Tbc1d4, Capns1, Slc24a3, Extl3, Sparc, Ehd2, Tnip1, Mmd, Cav2, Ldhb, Atp6v1a, Sort1, Elovl4, Hdac1, Msn, Rbms3,
Pygo1, Cers5, Stx18, Mospd1, Dgat1, Myadm, Dmtn, Slc7a10, Ccng1, Lrrc58, Cgnl1, Slc12a2, Zfp703, S100a11, Lhfpl2, Rb1, Ankrd40, Nav3, Ccdc50, Baiap2l2, Npc2, Mmgt1, Ilk, Tmem109, Tkt,
Zfyve16, Lctl, Zeb2, Sh3kbp1, Phlpp2, Tcf12, Psph, Klhl22, Crtap, Slc9d1, Napepld, Pkn1, Xxylt1, Gid4, Vat1l, Idh3a, Ccdc88a, Nupr1, B3galt2, Nek9, Aldoa, Gga2, Camsap2, Plagl1, Lrrc36,
Gpx4, Arhgdia, Smim36, Mxd1, Socs1, Mgll, Entpd6, Mcam, Irak3, Rgs19, Slc48a1, Cep170, Impact, Rhoq, Bcl2l10, Kcnc2, C1qtnf12, Slc43a1, Tmed8, Relb, Prkci, Galnt2, Vsir, Rhbdl3, Mical3,
Lmna, Rhob, Dnajb1, Adissp, Grb10, Chchd6, Galnt1, Tank, Atp6v1c2, Sgta, Net1, Adrb3, Strn, Pon3, Ffar4, Mcph1, Tspan14, IFI27L2, Cfap410, Trib1, Cdkn2c, Trim29, Slc29a3, Ccdc85a, Myo5a,
Exoc6b, Pdzd2, Bag3, Lmo4, Prkaa1, Atf3, Cd63, Jarid2, Maoa, Anxa6, Sgcd, Slc18b1, Zbtb47, Galc, Trappc9, Trim44, Csf3, Gfpt1, Dolk, Scoc, Itih5, Bag1, Ahcyl2, Frat2, Six1,
Mfge8, Adamts1, Man2a2, Ier3, Fbxw8, Plcd1, Snx17, Zc3h12a, Kif5b, Ank2, Plcb1, Lama4, Secisbp2l, Rtn4, Lix1l, Aff1, Tmem120a, Bcap31, Trappc6b, Cd164, Ctsd, Ralgapb, Heatr5b, Dock7, Gab2,
Abcc1, Fgfrl1, Psat1, Slc2a4, Id3, Fam13a, Mapre2, Nf2, Plaat3, Lrrc39, KIAA0040, D5Ertd579e, Prrg3, Zbtb4, Hapln3, Stx6, Fsd2, Calca, Rps6ka3, Ppp2r1a, Rhof, Btbd10, Pfkp, Rnasel, Ifngr1,
Col4a2, Ywhag, Tanc1, Slc44a3, Pdpk1, Plekha1, Shisa5, Cav1, Fry, Tlr4, Golph3l, Atg10, Cib2, Dhrs7b, Cast, Zfp503, Calm1, Hmgn3, Garre1, Cdc42, Slc13a4, Eif4e3, Akr1b1, Ppp2r1b, Ccdc71l,
Tmem45b, Mfng, Stam2, Mgst2, Slc4a7, Lpl, Msantd3, Fbxo45, Otop1, Vegfb, Cd274, Grina, Agpat1, Cidec, Nfkbiz, Ctbp1, Adig, Tbc1d20, Sgk1, Ptpn11, Ppp2r2a, Pgrmc2, Abhd5, Dusp15, Orc2,
Pi4ka, Prxl2a, Cd320, Cblb, Paqr4

Down-regulated or lower (972):
A1cf, Aadac, Aadat, Aars1, Aass, Abat, Abcb11, Abcb7, Abcc2, Abcc3, Abcc6, Abcc9, Abcg2, Abcg5, Abcg8, Abhd14b, Abhd17c, Abhd18, Abhd3, Abtb1, Acaa1a, Acaa2, Acbd5, Acer3, Acot12,
Acox2, Acsf2, Acsl5, Acsm1, Acsm3, Acsm5, Acy1, Acy3, Adamts13, Adck5, ADH1C, Adh4, Adh5, Adh7, Adi1, Adk, Adra1b, Afm, Afmid, Afp, Agmat, Agt, Agxt2, Ahcy, Ahsg,
Ak4, Akr1d1, Akr7a5, Alas2, Alb, Aldh16a1, Aldh1l1, Aldh7a1, Aldh8a1, Aldh9a1, Aldob, Alg11, Amacr, Ambp, Amdhd1, Amt, Ang, Angptl3, Angptl6, Ank3, Ankrd33b, Anks4b, Ankzf1, Anpep, Anxa13,
Aopep, Ap3m1, Apcs, Apeh, Apoa1, Apoa4, Apoa5, Apoc1, Apoc2, Apoc3, Apoc4, Apoe, Apof, Apoh, Aprt, Aqp11, Aqp4, Aqp9, Arf5, Arhgef19, Arhgef26, Arhgef5, Art4, Asgr2, Asic5,
Asl, Aspdh, Aspg, Aspscr1, Atoh8, Atp11c, Atp13a1, Atp1a1, Atp1b1, Atp5mc1, Atp7b, Aup1, Avpi1, Avpr1a, Azgp1, B4galnt1, Baat, Baiap2l1, Bbox1, Bccip, Bco2, Bdh1, Bhmt2, Bid, Bik,
Bloc1s2, Bmp1, Bmp10, Bmp5, Bnip1, Bphl, Brap, Brd3, Bst2, C1rl, C2cd2, C8a, C8b, C8g, Ca14, Ca8, Cabcoco1, Cables2, Cacna1d, Cadm1, Camk2b, Camk2n1, Camsap3, Cant1, Capn8,
Cpb2, Card6, Cblc, Cbs, Ccdc141, Ccdc171, Ccdc28a, Ccdc30, Ccnf, Ccs, Cct8, Cd82, Cdc14b, Cdc50b, Cdh2, Cdhr5, Cdk18, Cebpe, Cecr2, Cenpl, Cep85, Cfap20, Cfh, Cgn, Chac2,
Chd3, Chn2, Chuk, Cib1, Cideb, Cimip3, Clcn2, Cldn2, Cldn3, Clec1b, Clec4f, Clec4g, Clu, Cmas, Cmtm8, Cnn3, Cnppd1, Coa4, Col18a1, Colec10, Colec11, Cp, Cpa6, Cpox, Cpt1a,
Crb3, Crcp, Creb3l3, Creg1, Crip2, Crot, Crym, Csrp2, Csrp3, Scp2, Cth, Ctsh, Cwf19l1, Cxxc5, Cpn1, Cyp27a1, CYP2F1, Cyp2r1, Cyp4v3, Cyp8b1, Dcaf11, Dcdc2a, Dctpp1, Dcxr, Ddah1,
Ddc, Ddi2, Ddt, Decr2, Dennd5b, Depdc7, Dera, Derl2, Dffa, Dhfr, Dhtkd1, Dmac2, Dmgdh, Dna2, Dnajb11, Dnajc22, Dnajc25, Dnase1l3, Dnase2a, Dnase2b, Dnmbp, Dpyd, Dpys, Dqx1, Dsc2,
Dsg2, Dspp, Dtnb, Dus1l, Dusp12, Ebp, Ebpl, Echdc2, Echdc3, Eci2, Edem2, Eefsec, Efhd2, Eif4ebp3, Elapor1, Elk4, Elmo3, Elovl5, Emilin1, Enpp1, Enpp3, Epb41l4b, Epb41l5, Epha1, Epha7,
Ephx1, Epn1, Epop, Erbb3, Erc2, Erg28, Ern1, Ero1b, Erp44, Errfi1, Esd, Esrp2, Ethe1, Etnk2, Eva1a, Exosc7, Exph5, F10, F12, F13b, F7, F9, Faah, Fabp2, Fabp7,
Fads1, Fads2, Fads6, Fah, Fahd1, Fam131c, Fam187b, Fam20a, Fam20c, Fam234b, Fam25a, Fam47e, Fastkd1, Fbxw9, Fdps, Fdxr, Fetub, Fgd6, Fgf1, Fgfr4, Fggy, Fhad1, Fhip2a, Fmo5, Fn3k,
Fndc4, Foxa1, Foxa2, Foxa3, Fpgs, Ftcd, FTL, Furin, Rufy3, Galk1, Galm, Gamt, Gas1, Gata4, Gc, Gcat, Gcdh, Gcgr, Gch1, Gchfr, Gclm, Gcnt4, Gdf2, Gemin2, Ggact,
Ggt6, Galt, Gimd1, Gjb1, Gjb2, Glo1, Glt1d1, Gltpd2, Glud1, Glyctk, Gne, Gnpnat1, Golt1a, Got2, Gpatch4, Gpld1, Gpr12, Gpr39, Gpx1, Gpx6, Gramd1c, Grb7, Grhpr, Grpel2, Grtp1,
Gsdmd, Gss, Gstk1, Gstt1, Gys2, H1f0, Haao, Habp2, Habp4, Hacd3, Hagh, Hamp, Hand2, Hao1, Harbi1, Hcrtr2, Hdac11, Hebp1, Herpud1, Hes6, Hgd, Hgfac, Hint1, Hjurp, Hjv,
Hmcn2, Hmgcl, Hmgcr, Hmgcs2, Hnf1a, Hnf1b, Hnf4a, Hoga1, Homer2, Hook1, Hook2, Hopx, Hpd, Hpn, Hs6st1, Hsbp1l1, Hsd17b11, Hsd17b13, Hsd17b2, Hsd17b6, Hsd17b7, Hsd3b7, Hsp90b1, Hyal1, Hyal2,
Hykk, Dap, Ido2, Igfbp2, Igfbp4, Igsf11, Igsf23, Igsf5, Ikbkb, Ikbke, Ikbkg, Il18, Il1rap, Il22ra1, Impa1, Inhbc, Inhbe, Inmt, Inpp4a, Inpp5b, Insc, Ip6k2, Iqgap2, Irf3, Irf6,
Itih4, Iyd, Josd2, Kalrn, Kcnab2, Kcnc3, Kdelr2, Kdf1, Khk, Khnyn, Kif26b, Klc4, Klf1, Klf12, Klhl3, Klkb1, Kmo, Kng1, Kpna2, Krt18, Krt8, Kyat1, Kyat3, Kynu, L2hgdh,
Lactb, Lactb2, Lama1, Lap3, Larp4b, Lcat, Leap2, Lect2, Lgals8, Lgals9, Lhfpl1, Lhpp, Lhx2, Lin7a, Lipc, Lman1, Lpin2, Lrat, Lrit1, Lrit2, Lrp4, Lrrc3, Lsm2, Lsm6, Lsr,
Lurap1l, Lzts3, Mab21l2, Macroh2a1, Madd, Magix, Map3k21, Gck, Mapk15, Marveld2, Masp1, Masp2, Mbl2, Mcc, Mcfd2, Mctp2, Me3, Meiob, Mettl17, Mettl26, Mgam, Mif, Miga1, Miip, Mindy3,
Mkrn2os, Mkx, Mlycd, Mmp15, Mn1, Mob3b, Mpv17l, Mpzl3, Mreg, Mri1, Mrpl15, Mrpl52, Msra, Msrb1, Mtarc2, Mtcp1, Mthfd1, Mthfs, Mtif3, Mtnr1a, Mtss1, Mttp, Mvb12a, Mylk, Myo1b,
Myo1e, Myo5b, Myrf, N4bp2, Naa80, Nadk2, Nadsyn1, Nags, Nanp, Naprt, Nav2, Nbr1, Ndfip1, Ndufaf6, Neb, Necab1, Nectin1, Nectin3, Neu2, Ngef, Nherf1, Nhsl3, Ninj1, Nipsnap1, Nit1,
Nit2, Nkx2-6, Nlrp12, Nlrp6, Nmrk1, Nnt, Nostrin, Notum, Nox4, Noxa1, Nqo2, Nr1h4, Nr1i2, Nr2f2, Nr5a2, Nr6a1, Hrg, Nrn1, Nsmce3, Nufip1, Oaf, Oat, Ociad2, Ocln, Odad3,
Oit3, Olfm3, Onecut2, Or52h1, Ormdl2, Os9, Otc, Otulin, P2ry4, P4hb, Pacsin3, Pafah2, Pah, Pals2, Pank1, Pcbd1, Pcbp4, Pcgf6, Pcsk4, Pcsk7, Pcsk9, Pctp, Pcyt2, Pdcd11, Pde4c,
Pde6c, Pdia3, Pdia5, Pdilt, Pdzk1, Pecr, Pemt, Perp, Pex11g, Pex39, Pfdn2, Pgcka1, Pglyrp2, Pgpep1, Pgrmc1, Phactr4, Phldb2, Phldb3, Phyh, Pigr, Pipox, Pkdrej, Pkhd1, Pla1a, Pla2g12b,
Plekha5, Plekha6, Plekha8, Plet1, Plg, Plk5, Pllp, Plpbp, Plxnb2, Pm20d1, Pnkd, Pnpo, Rbp4, Pon1, Pou2af2, Ppfibp2, Ppib, Ppip5k2, Ppp1r1b, Ppp4r3a, Prdx1, Prdx4, Prelid1, Prg4, Prkcz,
Prkd3, Prob1, Proc, Prodh, Prodh2, Proser2, Prox1, Proz, Prpsap1, Prr14, Prss8, Psd3, Psen2, Psma4, Psmg3, Pter, Ptgds, Ptges3, Ptpn3, Pxmp2, Pxylp1, Pyroxd2, Qdpr, Qprt, R3hdml,
Rab17, Rab4a, Rabl3, Ranbp10, Rapgef4, Raph1, Rarres2, Rassf7, Rcbtb1, Rcl1, Rdh5, Reep6, Reln, Repin1, Rerg, Rfx4, Rgl3, Rgn, Rhod, Rida, Ripor3, Rnase4, Rnf103, Rnf128, Rnf169,
Rnf43, Ror1, Rp9, Rpl3, Rrm2, Rspo3, Rtkn, Rtp3, Rundc3a, Sall2, Sar1b, Sardh, Sc5d, Scly, Scnn1a, Sco2, Scrn2, Scrn3, Scyl3, Sdc2, Sdc4, Sdr9c7, Sebox, Sec14l2, Sec16b,
Selenoo, Selenop, Sema4g, Sephs2, Serinc2, Serinc5, Serpina10, Serpina6, Serpina7, Serpinc1, Serpind1, Serpinf1, Serpinf2, Setdb1, Sft2d1, Sftpd, Sgpp1, Sgpp2, Sh3bgrl2, Sh3d19, Shank2, Sharpin, Shfl, Shmt1, Shmt2,
Shpk, Shroom1, Shroom2, Shtn1, Sirt3, Sirt7, Slc10a1, Slc10a5, Slc16a2, Slc17a1, Slc17a2, Slc17a3, Slc17a4, Slc18a1, Slc19a2, Slc23a2, Slc25a13, Slc25a15, Slc25a23, Slc25a42, Slc25a47, Slc26a1, Slc27a2, Slc27a5, Slc29a1,
Slc2a2, Slc2a9, Slc30a10, Slc31a1, Slc33a1, Slc35d1, Slc35d2, SLC35E2B, Slc35e3, Slc35f2, Slc37a4, Sat2, Slc38a4, Slc39a14, Slc39a4, Slc40a1, Slc46a1, Slc46a3, Slc5a1, Slc66a1, Slc66a2, Slc67a1, Slc6a16, Slc6a9, Slco2a1,
Slco2b1, Slx9, Smad9, Smap2, Smarcd2, Smim22, Smlr1, Snx24, Soat2, Sorbs2, Sord, Sowahb, Sox12, Spc24, Spint2, Sppl2a, Sprn, Spryd4, Sptbn2, Srd5a1, Srd5a2, Srrm4, Sstr2, St3gal5, St6galnac6,
Stab2, Stap2, Stard10, Stard4, Stard5, Stbd1, Stk4, Ston2, Strbp, Suds3, Sugct, Sult1b1, Suox, Syngr2, Syt1, Tacr1, Tbc1d10a, Tbcel, Tbx20, Tcea3, Tcf21, Tdo2, Tedc2, Tert, Tfpi2,
Tfr2, Tgfa, Thnsl2, Thoc5, Thpo, Tigd5, Timm8a1, Tjp3, Tk1, Tkfc, Tlcd4, Tle2, Tle5, Tm4sf4, Tm6sf2, Tm7sf2, Tmbim6, Tmem102, Tmem132e, Tmem144, Tmem150a, Tmem176a, Tmem176b, Tmem183a, Tmem19,
Tmem205, Tmem219, Tmem25, Tmem37, Tmem82, Tmem86b, Tmem97, Tmie, Tmprss2, Tmprss6, Tmt1b, Tnfrsf11b, Tor1a, Tor2a, Tpd52l1, Tpk1, Tpmt, Tprkb, Trabd, Tram1, Trem2, Trmt112, Trp53, Tspan31, Tstd1,
Ttc36, Ttc39b, Ttc39c, Ttc6, Ttpa, Ttr, Tymp, Ube2l6, Ube2u, Ugp2, Ugt3a1, Upb1, Upp2, Urad, Uroc1, Utp14a, Utp3, Vamp8, Vkorc1, Vtcn1, Vtn, Vwce, Wbp1l, Wdtc1, Wfdc1,
Wipf3, Wnk4, Wwc1, Xkr9, Xylb, Zbtb48, Zcchc8, Zdhhc12, Zdhhc6, Zdhhc9, Zfhx2, Zfp445, Zfp629, Zfp691, Zfp750, Zfpm1, Zkscan1, Zkscan7, ZNF23, ZNF444, ZNF623, ZNF707
